# Ets1 Master Regulator Nk GSE105021 1

Organism: Homo sapiens
Source: Enrichr library RNAseq Automatic GEO Signatures Human
Set type: genes differentially expressed between conditions of a GEO RNA-seq study

Up-regulated or higher (250):
RP11-147I3.1 IGFBP7 TMPO CLSPN CDC42BPB SPIB SAMHD1 HIPK2 HMGB3 AP3S2 LBHD1 FAM111A BIRC5 SRRT ANKLE1 SIN3B ITPRIPL1 CCP110 SASH3 SLC35B4 FAM177A1 DDX39A MRPL16 PTK6 PCNT
NHP2 PSMA7 MTCH2 TIMELESS P3H1 BCL11B SYNE1 FLNA DEPDC1 FGF13 FAM120A RPS27L DRAXIN SMARCA4 TCF19 PKMYT1 AKR1A1 CRYBG1 LONRF3 RNF157 HSPA14 APOBEC3G PLA2G4C NCAPG TNFRSF10A
SPDL1 LRP8 NDUFS6 TREML2 KRI1 PSMD11 NDC80 GTF2H2 INTS7 ATP2A2 INIP CDK5R1 IL12RB1 HAUS2 SLC4A4 PPP2R3C GNPNAT1 TUBB6 CASTOR3P RP11-15H20.8 GSTT4 TOP2A DNAL1 PRPF4 TUBA1C
ISG20L2 SNX10 SLC7A1 PMAIP1 DDX11 ZNF799 ZNF486 KHDC4 PA2G4 CAPN2 PTPN14 SPC25 ODF2 RNF43 ARHGAP42P5 SLC4A10 ZDHHC24 PRRG4 MCM10 EFHB WDR5 BBS7 PTGIS GPN2 FAAP24
E2F3 JPT2 PIAS2 SECISBP2 RAB31 H2AC8 PSME2 GK5 GRK6 RNF213 APP HOXA10 THTPA HABP4 SH3KBP1 STAU2 MX2 TCEAL3 VANGL1 MBD3 SEC61A1 GPRIN3 ALG8 LYAR MTG1
PRPF38A TMEM184C ST18 CDKN2A SIGLEC11 BRPF1 EOMES IFT81 UGP2 GBP1 APOBEC3C SELL NCOA1 SH3RF1 TRAPPC2L SZRD1 RRM2 EFNA5 AP1B1 MMACHC PRR11 RBBP7 EMC9 IKZF3 ZWINT
PARVG FCN1 CENPF DLG3 CEP104 PHAX TENM1 MLC1 PPP2R1B ARSJ BMP3 TPM4 AP2B1 AARD ELOVL7 NUP93 KPNA1 DIS3L GET4 RUMY1 TTF2 MPRIP ZWILCH APOBEC3D B3GLCT
CYBB SKA2 GLB1 SLC16A1 MPHOSPH6 OR7E94P SOST ABCF2 HIF1AN CTBP2 SLCO3A1 LETM1 RORA FADS1 CCDC34 HMGCS1 SVIP CD36 KIF11 FLNB DLGAP5 DTHD1 SH2D1A IFT56 SPC24
ARMC9 NDUFB8 SYNJ2BP PGP CEP78 ARHGAP11A GPT2 RP11-315D16.2 GNB4 CNN2 TRIP13 PSMD2 MMP23B COPRS MCM4 SYNE3 ING5 DAZAP1 RRM1 GSTCD INCENP CCDC9B APEH MKI67 ZNF696
NPLOC4 ARMC10 LILRA4 CHAF1A C21orf58 DPP4 NDC1 ITFG2 CHID1 GTSE1 KHSRP SELENOI MPO LPAR3 ZNF101 TOMM34 PBK LOC102724594 RCC2 TGFBR3 SLC16A4 NUP85 CD38 RUBCN ETS1

Down-regulated or lower (250):
RASSF4, COMMD6, CLECL1, DNAJB9, ZNF740, NFIL3, CALCOCO2, SARAF, ZFP36L1, LPAR6, CRTAM, LST1, MT-ND4, LAIR1, SUCO, BIRC3, PDK2, EGLN3, CSNK1G3, PDK4, ALOX5AP, RHOBTB3, RPL7A, ITGA1, PHF3,
HSD17B11, BNIP3, CLEC2B, SLC30A1, EVI2A, LPIN2, IL2RA, DUSP5, TMEM14C, CD82, NCR2, SELENOS, RUSC2, GMFB, MAML2, SMAP2, NCALD, ITGB1, GSN, CTSW, ITGAX, RPL35, IRF2BP2, RPS25, RPL18,
DPYD, TNFAIP3, GZMA, MMP25, P4HA2, PIK3AP1, JAG2, MCTP2, DEPP1, DYNC2I1, TPT1, MXI1, RPS13, CTD-2287O16.1, PIM2, TSC22D3, AP000769.1, SMIM24, RPS12, CLEC2D, CD55, SESN1, FILIP1L, PDCD6IPP2, RLF,
IRF8, TESPA1, CATSPER1, JAK1, RBPJ, N4BP3, RAB24, HOPX, KIR2DL4, PRMT2IP, CALHM6, SERTAD2, NFX1, CD226, GOLGA8N, PPP1R15A, RPL3P4, PLXNA4, LILRA2, BRWD3, SLC35D2, GCC2, KIAA0040, LPAR1, ABHD17B,
SLA, CYSLTR1, ARLN, BHLHE40, MYL12A, IER5L, GRAMD1B, NAP1L1, MAST4, TESC, RPL34, RPS19, PDE4D, KIT, CSPG4, GATA3, PLEKHO1, RAB3GAP1, PELO, SERPINB1, CD48, RAP2A, ACADVL, PDE3B, RPS11,
BTG1, DUSP10, ARL6IP5, RPL14, PAQR7, MTRNR2L12, COTL1, VAT1, TLE3, CSF2RB, CD300A, COL9A2, SOS1, RPS15A, CD52, MADD, P4HA1, HILPDA, RP11-49K24.6, CD2, CD96, RAB12, RP11-705C15.2, TNFRSF18, TNFSF13B,
EIF4A2, STK17B, CDCP1, MTRNR2L8, GMFG, RPL38, BTG2, TXNIP, SLC2A1, ZNF292, RPS27, RPS18, MAN1A2, KRT86, TBX21, CHST2, IL18R1, RPL11, GOLGA8A, ST3GAL1, EIF3H, RPS24, NECTIN3, PPP1R3B, AFAP1L2,
ENO1, PYURF, ABCB1, BBIP1, AHI1, PIM1, FAM162A, TMEM123, PGK1, PNRC1, B4GALNT1, XCL1, GPR82, GPR68, PAG1, SYTL2, ADRB1, POLK, TMEM273, RPL19, RPL23A, CYP26A1, PSTPIP2, GPAT3, CITED2,
TNFSF10, CD3D, STAM, CAMK1, SPRY1, ORAI1, HIC1, KLRB1, SMIM10L2A, RPL27, CD53, RGS10, IGBP1, JUN, DDIT4, RPS6KA3, GPR171, RAMP1, SERINC1, GNLY, SPINK2, LAIR2, HERC1, TRAT1, SMIM3,
SAMSN1, APBA2, RPS3A, NCF4, EIF3E, ABLIM1, SIGLEC17P, ACVR2B, TTN, CD44, NDFIP2, DOCK5, COXFA4L3, RPL30, PLIN2, PRDM1, SYTL3, PRSS2, IRS2, RFX7, KDM5B, MEF2A, ZFHX3, ITK, NPRL3

Study: GSE105021
